Set: SIGLEC8
Species: Homo sapiens
Database: Harmonizome dataset LINCS L1000 CMAP CRISPR Knockout Consensus Signatures
Description: sialic acid binding Ig-like lectin 8. Sialic acid-binding immunoglobulin (Ig)-like lectins, or SIGLECs (e.g., CD33 (MIM 159590)), are a family of type 1 transmembrane proteins each having a unique expression pattern, mostly in hemopoietic cells. SIGLEC8 is a member of the CD33-like subgroup of SIGLECs, which are localized to 19q13.3-q13.4 and have 2 conserved cytoplasmic tyrosine-based motifs: an immunoreceptor tyrosine-based inhibitory motif, or ITIM (see MIM 604964), and a motif homologous to one identified in signaling lymphocyte activation molecule (SLAM; MIM 603492) that mediates an association with SLAM-associated protein (SAP; MIM 300490) (summarized by Foussias et al., 2000 [PubMed 11095983]).[supplied by OMIM, May 2010] (NCBI Entrez Gene Database, 27181)
Link: https://ncbi.nlm.nih.gov/gene/27181
Set type: gene perturbation
Association: gene-gene associations by differential expression of gene A following perturbation of gene B
Measurement: gene expression by L1000 assay

Increased expression (250):
SLPI, LCN2, KRT14, MX1, HSPA1A, IFI27, CXCL8, ANXA1, KLK10, CFB, G0S2, GPRC5A, CNOT4, CYP4B1, PELI1, IPO13, S100A8, TFPI2, CASP10, H2BC5, ISG15, KLK6, PLK2, ASS1, IFI6,
IFIT1, S100A9, TCN1, LYPD1, IER5, S100A11, CSRP2, JMJD6, IRF7, ATF3, ALOX5, IFIT3, BHLHE41, CHST15, KLK5, IFI44, H2AC6, TACSTD2, MDK, SLC2A6, PFKFB3, XIC, AMOTL2, LY6E, GADD45A,
CA12, TNFSF10, IGF2BP2, PROS1, BST2, SCGB2A1, FLRT3, INHBA, BCL3, CRABP2, KRT23, OAS3, CDKN1A, ARHGAP29, TWIST1, PLAAT3, TRIM29, LGALS3BP, FRMD4B, CCL20, S100A12, GAREM1, DEFB1, TAC1, PARP12,
PLEKHM1, HMOX1, PLAUR, ADIRF, MGLL, RND3, CXCL1, CTSD, BGN, IFI44L, HERC6, NRIP3, INPP4B, LAMC2, MT1X, ADD3, PDZK1IP1, ZNF423, PLIN2, CCN2, PTN, TNFRSF10B, E2F3, CXCL2, TGFA,
UBE2L6, PPP1R15A, CLIC5, ECM1, CHAC1, UPP1, PMAIP1, JUP, AGRN, PRRG1, OAS1, PLEKHA5, ZC3H12A, KLK8, MVP, RSAD2, SLCO3A1, MMP7, HBEGF, LAMB3, GULP1, BIK, FOXD1, PDGFC, MYOF,
COL16A1, MSLN, MME, MXRA5, KLF5, MX2, AMIGO2, FXYD5, MET, OSBPL3, DUSP5, SLC12A2, ADGRG2, NCDN, IL1R1, ESR1, AREG, AZGP1, ALOX15B, H2BC12, AHNAK2, PSMB8, PLXNB2, PLAAT4, LPAR1,
SAT1, FTH1, ELF3, WWC1, ZBED2, CDH6, AKAP12, TNFAIP2, OAS2, SP110, HTRA1, KLK7, RRAGC, BBLN, RAPGEF5, IFRD1, SMAD3, TMBIM1, SCNN1A, PTEN, KRT17, IGF1R, PTPRE, DOCK9, SV2C,
MAFB, XAF1, TIPARP, SLC30A1, CFI, PIEZO2, HSPB8, GSTK1, CEBPB, STK38, CRISP3, KLK11, IFITM1, SNAI2, NAMPT, DUSP6, ITM2C, HMGCS1, TUBA4A, SPATA20, PDZD2, PTK2B, KIAA0040, LAMP5, FRZB,
MNAT1, PEG10, SQSTM1, ZC3HAV1, ANXA3, SLC75A1, TNFRSF21, DDIT3, NFKBIA, NT5E, FGF1, PDZD8, RGS3, PRKD2, EFNA1, IGF2R, IL1B, SCG5, RUNX1, SDC4, FBXO2, CRABP1, FAM111A, HOMER3, RTCA,
LAMB1, PHLDA1, THBS2, IFNAR2, TNFRSF12A, CAV2, TAP1, NPAS2, MYO6, FXR1, BBX, TM4SF1, TICAM1, CRYAB, RELB, VEGFA, STC2, STAT6, GUCY1A1, SCGB2A2, PTHLH, ISLR, ISYNA1, FGFR1, TNFAIP6

Decreased expression (249):
TFF1, COQ8A, MAP7, CXCL9, RPS5, POLG2, CCL19, AGR2, PLA2G2A, CCNA2, SERPINF1, TOX3, FABP7, FHL1, MMP12, CCR7, RPS4Y1, SERPINE2, RAD23B, TFF3, ADH1B, ADAMDEC1, USP7, UGT2B17, ATP8A1,
CD2, TMEM158, P2RY14, FGFR3, SRSF1, SERPIND1, PLOD2, GNAS, TNC, ALDH1A2, ADAM28, CNN1, RHOA, APOA2, ACTG2, TIMM22, CHKB, GLUL, ANP32E, ASPH, GSTA4, ENO1, ENO2, IMPA2, TYRP1,
RBM3, GSTT1, PRC1, CNR1, MAP3K5, ENPP2, MTARC1, KDM5D, GPM6A, PMEL, PLN, AKAP7, PRKD3, ASPM, BIRC5, GPC3, MS4A1, NEK2, DES, HMGB2, CST3, ALDH6A1, DLGAP5, SLC6A8, ACTA1,
KIF20A, SELL, EPHB2, LYZ, HNMT, ARPC5, CD200, ACKR1, IDO1, CLCA1, APOC2, PMP22, AHSG, UGT2B15, SRP72, EPAS1, NUSAP1, NDRG2, LMNB1, CPE, DNASE1L3, BCLAF1, SLN, SDC2, CD69,
RAB27A, SELENOP, SRP9, CASC3, PSRC1, HPGD, RNASE6, TOP2A, CD99, CD8A, TUBB2A, IGFBP5, SPINK4, CXCL12, CAPZB, AARS1, PSIP1, IRF8, ESD, SLC37A4, ZDHHC6, CDC20, HSPB7, TTK, PTTG1,
LMOD1, GPR18, SPTSSA, DHTKD1, FABP1, DLK1, CHGB, PEA15, SIDT1, FCER2, FXYD6, BCL11A, CDK2AP1, SERPINA7, SERBP1, PCSK1, TMX1, ITIH2, TTN, PBX1, ECI2, ACTC1, ATP6V0E2, INSM1, COPA,
CCL21, PGC, SUB1, PHB2, IGSF6, SLC15A2, MAD2L1, USP14, SPP1, UGP2, ACTB, MYL2, STMN1, CENPF, SRC, DCXR, MYH11, DCK, GZMB, CSRP3, ANXA6, CD59, TYR, MARCKS, EIF1AY,
MEX3D, ATP5F1C, SFRP1, SERP1, GDI2, PRMT1, UBL3, STX7, MAN2A1, TMEM187, PAICS, PIP4K2B, TMEM14B, PPP2R5C, NT5DC2, CCT4, LEFTY1, GZMK, ASF1A, OLFM1, MDH1, ARL6IP5, ADH1C, CD36, HBB,
DCT, HACD1, USP9Y, IRAG2, H2AX, KDELR2, KYNU, ADARB1, CRNKL1, ATG5, ANP32A, CCR5, FZD5, PDIA3, RPN2, PSMD10, POSTN, DEK, SNX11, SIAH2, RNGTT, TPX2, TNNC1, CAND1, AP1S2,
PGM1, ANXA5, PDZRN3, ITM2A, SET, CCDC47, COL15A1, NNT, UQCRC1, REG3A, TRMT2B, SNRPB, COMMD10, TFPI, GEMIN2, SELP, ARHGEF9, FOXN3, TDP1, HACD3, DEFA5, TMEM38B, COPS4, SEC23A
